Screen: Cell-essential genes and growth restrictive genes in hTERT-RPE1
Species: Homo sapiens
Database: BioGRID ORCS
Description: Authors used their newly developed DSB-independent, genome-wide CRISPR screening method, termed iBARed cytosine base editing-mediated gene KO (BARBEKO).|Authors used a cytosine base editing enzyme to generate KOs instead of a method relying on DSBs.
Cells: hTERT-RPE1 (Retinal Pigment Epithelium Cell Line)
Setup: Timecourse, 15 Days
Phenotype: cell proliferation
Library: BARBEKO sgRNA library (Cytosine Base Editing-Mediated Gene KnockOut, knockout, AncBE4max)
Format: Pool, positive and negative selection
Genes scored: 17833
Analysis: ZFCiBAR
Hit criterion: Score.1 (FS (Fitness Score)) < -3.0 OR Score.1 (FS (Fitness Score)) > 3.0
Study: Xu P (2021), PMID 34155407

Hits (2123):
EIF2B2 RUVBL1 OIP5 IPO7 UTP25 COPA ZNHIT2 XPO1 RPS19 NFS1 MED11 SMC4 TRAPPC8 PES1 EIF3G EIF3D SLC7A6OS TUBG1 ANAPC4 NUP133 TSEN54 MAD2L1BP RPL23 PFDN6 RPS8
MCM5 POLR2B KDSR SSU72 GRWD1 RNF113A MDN1 RPL3 NOC4L PSMC2 ELL WDR12 NAA10 DNAJC9 POLR3D NCAPH2 ITGB5 BYSL CIAO1 CIAPIN1 CLNS1A PHB2 PSMA4 GNB1L WDR18
PSMB3 ALG1 WDR74 GINS2 ATP6V0B SRSF3 EIF3B RSL24D1 EMC3 RPL24 MCM2 PSMD4 RPL23A RPS2 RAD51 PDCD7 PSMA1 NDC1 TUBGCP5 TNPO3 RPS3 CCT8 SNRPC TRAPPC1 CDK7
PRPF19 PSMB5 SRSF1 RPS13 BOP1 MED12 SARS1 PSMB7 KIN RAD51C RPS19BP1 HSP90B1 RPS23 TUBGCP6 KPNB1 NAE1 PRPF38A UHRF1 RPS20 SURF6 HJURP NOP2 USP39 RRP12 NAF1
CSNK1A1 DCLRE1B NUP160 HSPA9 ELP4 RPS4X NDUFAB1 UTP15 DHX33 EIF4A1 EIF4G1 EIF3I RPL13A SF3B4 PHF5A TRMT112 PSMD14 SNRPE OGT UPF1 YAE1 AK6 FAU POLR2I NACA
DDX10 C19orf53 GTF3C1 PREB CSTF3 CCNA2 PRKAR1A CTU2 MYC SRD5A3 RPL10A MASTL PI4KA NOP16 UFD1 KIF4A RPS29 SART3 MAK16 PNO1 GAR1 NUP155 CACTIN CENATAC EXOSC3
SHOC2 KTI12 FNTB EIF2B5 ZNF830 ARF4 DYNLRB1 YKT6 PDCD11 EXOSC4 SPDL1 RFC3 SRBD1 RBX1 APEX2 RPLP2 TRIAP1 RNPS1 PLK1 RPS5 CCT7 METTL14 AAMP RPS11 EIF5A
PPAN RNPC3 RPL4 NOP53 DNAJC17 SUGP1 NOL12 RPS18 TRNAU1AP TUBE1 UBA2 LAMTOR2 FDX2 GPN2 MEPCE POLR2A RPS15 UBE2N SNAPC5 VPS72 CINP RAC1 CRKL RPS17 YAP1
MED28 UBE2D3 RPL7 GTF2H4 CDK2 ACTG1 WDR82 TOE1 ATP6V0C ORC1 RBM42 MAX ANLN SEC61B FNTA UBE2C GPKOW TUT1 NUP88 EIF2B3 CDIPT SMG7 AATF TXNL4A PLK4
MCM6 HARS1 USP7 SF3A2 INTS1 EXOSC2 PSMD12 RPL18A NCAPG EXOSC5 CCDC86 RAN WDR83 TIMELESS POLR1F USE1 NUCLEOLIN SDAD1 RPN2 UTP23 WWTR1 KANSL1 NKAP SNRPB MCM3
RNMT GOSR2 CENPE SF3B1 NRDE2 DDX18 PRKCE KRI1 PUF60 SF3A1 PSMG4 ELAVL1 DDOST ELMO2 GEMIN6 SF3B2 RPL31 ACTR2 FCF1 PGGT1B TOMM22 RPS28 INCENP RBBP7 XRCC5
FARSA MRPL33 NUDCD3 MAP3K2 EXOSC7 KRAS TCP1 ATXN7L3 SNW1 INTS6 DDX24 WDHD1 RAB7A CARS1 CENPT USP8 WDR43 CD2BP2 XRN1 EXOSC1 TICRR CCT3 VCL TAF8 SEC13
CPSF2 SRSF7 RPLP1 XRCC6 ABT1 MYH9 NOL10 SACM1L CHAF1A TNPO1 GEMIN5 ING3 ILK MED14 ITGAV UNC45A CENPA GTF3C4 SNAPC2 NOP14 EEFSEC PMF1 SKA3 TIMM22 NR2C2AP
ZNHIT6 TAF1C BCAS2 SRP72 GPN1 DDX21 SAE1 EIF1AX ZBTB35 RANGAP1 ATR ATP2A2 CDC20 VPS13D MAPK1 CDC73 THAP1 FTSJ3 RPL14 PABIR1 DPAGT1 ELP5 UTP20 POLR1A SNF8
RPL30 RPS9 RPS12 RBM22 CCT4 MCMBP LUC7L3 CDC50A VBP1 RPL8 SNRNP25 PRMT5 EGLN1 PSMB1 DCTN3 RPS27A RPLP0 SKIC8 GINS1 SREBF1 RCE1 SEC63 BIRC5 TTC27 CDS2
LSM7 BRK1 NMD3 EMC4 HAUS5 C3orf38 WDR36 TGS1 CDC123 HAUS7 RPL7L1 PRPF8 DDX55 POLR3H SIN3A TOP1 SCRIB UBTF ALDOA NCBP2 RPL15 CENPI BUB1B PSMB4 CHORDC1
PISD BUB3 POLR1B TEDC1 TUBB PPP4C ISG20L2 RAE1 RIOK2 TRAPPC3 TIMM29 CIRSR TAF12 DCTN4 TMA16 RAD51D RRP1 HNRNPU DCTN5 PSMC1 DONSON MED31 CWC22 ANAPC15 FARSB
MDM4 TOMM20 SYS1 IMP3 CNOT3 SEC16A POLE2 TRAPPC4 ISY1-RAB43 DDX56 SCAP ERCC6L INTS5 FXN VPS16 RSL1D1 JUN CDC16 SLC35B1 QRICH1 PAFAH1B1 DCTN6 HYOU1 DDX3X INTS8
UBE2I FOXC2 NUP43 GABPA WDR1 RBBP6 YEATS4 IARS1 EIF2S3 CHEK1 PRPF31 LAS1L TSLIG1 ANAPC5 EMC7 RUVBL2 ACTR3 GTPBP4 POLR1C GGPS1 USPL1 MAT2A MED26 CUL2 SUPT5H
MEAF6 BOD1L1 TUBA1B CPSF1 DNAJC21 ARCN1 CDC45 CCAR1 DDX49 GARS1 TRAPPC11 CFDP1 MED18 IMP4 RPP40 TUBGCP4 NUFIP1 POLE SUPT6H ACTL6A SNIP1 TPX2 PSMD6 WDR3 PSMA5
MPHOSPH10 PPP1R11 MARS1 SON NAA30 TSR2 AKIRIN2 TBCD RPL13 YEATS2 SNRNP200 NAPG FNDC3B MED20 ZNF574 MSL2 NSF HTATSF1 BNIP1 C8orf33 VPS45 PSMG3 NOC3L ARHGEF7 ZNF622
DYNC1H1 PRPF38B DNAJA3 CHMP2A KCMF1 HSD17B12 NAA25 POLR2G MED27 CNEP1R1 CDC40 YY1 GTF2F1 NOP56 DHX36 CDK4 NPLOC4 CKAP5 TUBG2 INTS4 CCND1 DDX5 TBCC WBP11 MBTPS2
WDR77 SMU1 DCAF13 AFG2B RCC1 DCAF1 AFG2A RPL11 MED21 FERMT2 PSMB6 SAP18 UPF2 SNU13 SNRNP27 WDR25 NOLC1 NUP85 COG4 POLA2 BUB1 TIMM9 INTS15 TERF2 SENP6
COPE DSCC1 SEC61A1 ATP6V1A AFG3L2 RPS14 RBBP8 NAA20 FANCF HAUS3 DNAJC8 RPS16 DNTTIP2 CDC7 MCM7 PPP1R35 SRSF11 BTAF1 THAP11 BECN1 SMC2 ZC3H8 MED30 ZMYND8 PSMC6
MTBP EMG1 XPO5 LPAR1 DHX35 LAMTOR3 TTC1 DDX54 SAFB EHMT1 NUP62 MTREX NBAS CERT1 PRRC2A RBM8A INTS11 DBR1 STK11 BRF2 BAP1 SPTLC1 GSPT1 MEN1 HEATR1
VPS35 SRP54 PSMA2 TLN1 NUP37 CUL1 CTNNBL1 CFAP298 SMARCB1 KIF23 LTV1 RPS26 FBL URM1 UBA1 NCAPH MTOR NUBP2 ELP1 PGAM1 WDR73 COPB2 UTP14A E4F1 GNL3L
PCNA TMEM258 MCPH1 DNAAF10 SPC24 TOP3A SPTSSA NPM1 RCL1 LONP1 SSRP1 RABGGTA CTDNEP1 RMP24 PRPF4 PCF11 IK XAB2 COG8 POLR2J RPL34 SHQ1 RPL10 SUPV3L1 MED9
RRN3 SLC39A7 CDAN1 ABCE1 NDC80 RRP9 PYROXD1 DOCK5 STIL MED6 SFPQ SRP19 SMG6 VMA22 SNRNP40 RPL12 LAGE3 NOM1 WDR46 RAD21 MFAP1 TEDC2 PPIL4 CREB1 MRPL34
WDR75 MED24 MSL1 FUBP1 HCFC1 RNF8 SCD PELO SLBP CENPU SMNDC1 OST4 CENPK TOMM40 WDR55 IWS1 TRIM37 BARD1 CDK9 NAA50 GOLT1B SPRTN NXF1 MED19 TUBD1
TCOF1 LSM2 TP53RK H2AX BORA SRF TBL3 PFDN5 SF1 CCT2 PSMA7 ATP6V1B2 RPS15A EIF4ENIF1 SRP14 GABPB1 TIPIN RPSA CEBPZ TIMM13 GTF3C5 SPTLC2 MOB4 EIF3A EXOSC9
TERF1 GUK1 POLR1E DDX6 FOSL1 DNAAF5 ERH NUP93 CDK12 PMPCB PIK3C3 EEF1G CSTF1 CCDC22 HUWE1 RBMX2 ZNF207 CDK1 NOL6 PCBP1 MRPL18 CCNH NAPA ERCC1 CDC42
ADRM1 RANBP2 SF3A3 EPC2 CPSF6 AURKB PPP1R7 ALG14 MRPS18C PSMD7 GNB2 BCCIP CDC6 HAUS8 BANP PRKRA EPRS1 RPL37 ATP5F1C YJU2B PPIL2 ADSS2 NEDD1 DHX9 RABGGTB
CDC23 LEO1 ESS2 ARPC2 MRPS26 TONSL PHF8 YARS2 ANAPC11 GTF2H1 USP36 GINS4 ZFC3H1 GPI VPS28 EEF2 ATP6V1E1 POLR3A ZFP36L1 GTF2H3 ZWINT TBCB TTI1 SETD1A RAD1
LSM14A RRP36 TFDP1 ATP6V1G1 IPO13 RECQL4 DHX37 MED8 GTF2A2 PDCD5 RBM28 BLTP2 RPP30 TIMM50 ATXN10 NUP205 RFC2 DOHH SKA1 RPS21 FANCM EIF3H ARFRP1 PKN2 RNF168
CHMP4B MMS19 TRNT1 WBP4 PRMT7 SLC25A28 NELFB AFDN RRS1 SIX3 POP4 PRPF3 ANAPC2 RAD50 MCAT U2SURP LSM11 ZBTB17 WDR48 ADO ARPC3 ALG8 RFC4 RRM2 MARS2
NEDD8-MDP1 MZT1 RIOK1 LIG1 MIS18BP1 PRPF18 ALG2 RPL17-C18orf32 MED25 CMTR1 PSMD11 MCM4 PPM1D RAD51B VCP SASS6 EIF4A3 IPO5 CCNG1 PRKDC LTO1 PPIH OXA1L EIF4B NOP10
TADA3 DHX15 ANKRD17 MBTPS1 TAF5 POLD1 PDRG1 ELK3 AASDHPPT UBR5 PWP1 ZNF593 ZW10 DNAAF2 RHOG PINX1 DCP2 MRPL38 SPOUT1 EAF1 PRCC UGCG SUPT16H RRP7A RBBP4
CHERP POLR1G MRPL3 QARS1 NUP54 NSL1 DNAJC11 GTF2E1 CNOT11 ZNF532 NCAPG2 PDS5B PTK2 UTP18 GTF2E2 TP53BP2 TRAM2 CCNK DCTN2 MRPL11 NOL7 GPN3 ASH2L EWSR1 PSMG1
NOP58 RFT1 ZMAT5 NUP153 BMS1 ELOF1 COG5 SLK AIFM1 TTI2 SF3B3 PSMC5 CRK HEMK2 KDM8 LMNA HAUS6 TSEN34 HAUS2 RBM39 DTYMK NOL11 SAMM50 DYNC1LI2 OTUD5
SYNCRIP RPS6KB1 INTS9 RPL35 PDCL3 HYLS1 OGA MRPL45 STX18 MSN ATP6V1C1 PGD NVL STT3B ELOC GINS3 BRCA1 NOL8 EFTUD2 CDH2 ELP2 ABCF1 SRP68 RTRAF POLR3B
URB2 PAXBP1 PCID2 NUP35 PPP1R12A SPC25 PIK3CB MCRS1 BAZ1B ZNF808 NAA15 NARS1 NUP50 DDI2 TARDBP CARNMT1 PTTG1 CARM1 CENPP RAB21 DR1 AHCY CPSF3 BRAT1 NRBP1
RAPH1 TAF4 POLR2C CCNT1 ANAPC1 FIP1L1 CCDC174 ISCU MRPL10 RPAIN WDR4 RBM25 IPO9 WDR33 NUDC XRCC2 ESCO2 CDK6 ATP6V1H RTF1 ACTN4 COPS3 RPP38 FANCA SSB
TBPL1 ACTR1A TUBGCP3 DPM2 PPIL1 PFN1 C9orf78 CDKN2AIP XRCC1 PTMA CHMP6 BCL2L1 GRPEL1 RPP25L LEMD2 WASHC5 BCAP31 BTG1 PIK3R4 UBA52 CKS1B EIF2S2 PDS5A ACTR10 PHAX
FAM32A GAPDH ATP1A1 UBL5 TPI1 FOXM1 PLK2 MAGED2 VKORC1L1 CHAF1B ACLY PARVA UBIAD1 ELOB MOGS RAP1GDS1 DHX16 CHTF18 CCDC137 ARHGEF12 PPWD1 MRPL46 SLC25A26 AMOTL2 KARS1
DDX52 TADA1 WEE1 SFSWAP RBIS PARN RAD9A PDCL ILF2 MRPL19 YARS1 KLF10 SSR1 DHX38 DYNC1LI1 ACIN1 PGS1 CCNB1 ARF1 EIF3L FANCG RNASEH2C RIF1 SMARCA5 DIDO1
RIC8A UBE3D RAD17 POLG2 DIS3 NSMCE4A MEGF9 PFDN2 TSG101 CCNI PDCD2L PSMC4 TPR THOC7 REXO1 RARS1 TEAD1 RNGTT SNX27 CDC37 FANCI MAU2 PRP4K MRPS10 SREK1
U2AF2 EIF3M DKC1 NOP9 RTCB PRDM10 MARK2 AIP GTF2F2 TRAIP RFC1 DBF4 VPS29 CHMP7 MRPL28 PSMB2 MRPS18A RBMX ECD MED17 SNRPD3 CAMLG TIPARP EXOSC6 PLRG1
CLP1 PSENEN NOB1 KAT5 DHX30 PRIM1 ENO1 INO80 ACTB BRAP CITED2 TAF2 PABPN1 TPRKB TSLIG2 SS18L2 RPAP1 POLR3F POP5 COMMD7 UTP6 PIGK TNKS HDAC3 ZC3H13
ATMIN CENPN RPL28 LARS1 RFWD3 ERCC3 PAF1 MED10 BRPF1 CHCHD4 ERCC2 ZC3H4 RER1 ZCCHC7 GPATCH1 SNAPC4 MIOS NUP42 TSLIG3B KIF2C DDX27 VHL NUP98 MED16 CDC27
OSGEP SEH1L POLR1H RPL32 H4C5 EMC2 SRPK1 PIGS ZC3H18 MPI SRCAP FDXR CRIPT TRIP13 ATE1 TBC1D10B DMAP1 CENPF NDOR1 KIF18A SCFD1 LENG1 MARK3 NCAPD2 AARS1
DDX51 GATAD2B RPL5 MCM10 HEATR6 CTNNB1 DRAP1 CCNC TBCE NACC1 RARS2 BUD31 KAT8 SRPRB RNASEH1 GTF3C3 MRPS9 TIMM10 SNRPD2 WAC MTMR6 UBALD2 RPAP2 KDM5C GRB2
NCSTN SLC38A2 DOCK7 ESPL1 MMD COPB1 ZCRB1 BRCA2 POLD2 BRD2 SDE2 MRPS22 RPL19 INTS14 TSEN2 ZNF407 RPL9 CLSPN TPT1 SNUPN POT1 MNAT1 PSMA6 NUF2 UBE2H
EIF6 UFL1 KMT2A PA2G4 RPF1 RBBP5 JADE2 RBPMS RNASEK CIT FRMD4A FAM53C EIF3E UBR4 CDC5L AURKA EIF2B4 ATP5F1D SEPSECS URB1 KAT6A ZMYM3 CEP120 DICER1 EXOC2
NFYC TAF6 RPL18 ATP6V1D ELP6 ARIH1 TM9SF2 ELP3 RBM34 KCTD10 CAPZB RPL36 MVK SLF2 SNAI2 USO1 ELAC2 UFC1 EIF2B1 MAP2K5 CPLX2 HAUS4 TRMT61A GNB1 REV3L
DUT KLHL21 GTF3C6 RALGPS2 COMMD2 GNL3 MVD SEPHS2 PAGR1 DGCR8 COPZ1 SLC2A1 METTL3 SACK1H MRGBP EXOC1 NUBP1 STEEP1 BANF1 ARMC5 ROMO1 FAM50A DDX42 GLE1 ZMIZ1
BMPR2 TAF10 UTP3 OSBP SUGT1 RRAGA NUP107 CCT5 ZNF492 PTPN23 TAF1B MBNL1 COG7 PGLS JAGN1 WDR59 WNK1 CXorf58 ATP6AP2 UROD RAF1 PARS2 ZC3HC1 SKP2 NSFL1C
TAF1A WARS2 LETM1 STAG1 ZFAND3 EDRF1 MRPL37 CTDP1 MYCBP2 RPL22L1 RPL36A LINC02210-CRHR1 SARS2 NOL9 CPSF4 AAAS BRAF VPS35L EGFR SLC39A10 SMG5 KANSL3 HNRNPM PSMC3 DIMT1
MPHOSPH6 TADA2B DOLK TMX2 CTBP2 SLC3A2 RPL38 DPH2 NCAPD3 RPL37A CCNE2 ATP6V0D1 KNL1 HINFP UGP2 MAML2 ALG11 CIAO2B MTPAP COMMD8 HNRNPD MRPL47 PRORP ZNHIT3 HSPA14
RPA1 SPCS2 MRPL51 MIS12 TRRAP SMC3 BRD8 TAF1 DDX20 FUS METAP2 OLA1 MRPS2 ELOVL1 PMVK EIF3F ZBTB11 MALT1 GET1 MCM3AP MTG2 ZNF644 ILF3 CDKN1A XRN2
TSEN15 DNLZ GNA12 NUP188 STX5 ARID1A CYB5B ACACA EXOC3 CLASRP MRPL52 GEMIN2 GPAA1 ORC5 ALG13 MRPL44 SKA2 SSR4 PTDSS1 PTPN1 MRPL39 MRPS15 NLE1 VPS18 CMPK1
NUDCD2 EMC1 PPP2CB CIAO3 PPP4R2 HECTD1 CCP110 NGDN TANGO6 QRSL1 ATP5MG ARPC4-TTLL3 BRD4 PPP2CA ATAD5 POLR2D DCTN1 ICE2 EXOSC8 NOPCHAP1 CTCF EP400 COG3 IMMT CFAP92
CALM2 SRRM2 TEX10 KMT2B PFDN4 EXOSC10 SLC29A4 CRLS1 WDR44 ALKBH8 SMG1 TIMM44 E2F3 ATP6AP1 INTS2 EIF2S1 SINHCAF EDC4 NCDN ATRX GCN1 TTF1 PPIE CSE1L WRAP53
SERP1 CWC15 SRP9 MIB1 DDA1 ARMC7 NHP2 TECR PAM16 SLC7A11 PPP2R3C PRELID1 POMP PIGT STRN4 FNBP4 METTL16 RPL27A MUC3A FANCB MORF4L2 TAF15 SETDB1 PRR29 FAM149A
GNL1 DTL ZFR ALG1L2 TAF3 ODR4 PRMT1 SLC35A2 MED29 TINF2 NQO1 CCT6A ZNF598 NRSN1 METTL1 CEP192 FBXO42 NRF1 RETREG3 TAF1D PABPC1 RAB10 FBXO5 MYH7B DHDDS
TSC22D2 IPO4 PSMD1 PPP2R5C TEFM EPC1 SEC61G SSBP3 LARS2 DDX39B CERS2 TULP4 RAPGEF6 HARS2 ADAR DUSP12 MDM2 SETD3 HUS1 HDLBP ELOA CHMP3 AGPS CRNKL1 RANBP1
SBDS FGD1 GEMIN4 SLC4A1AP PRC1 PPP2R2A KDM4A RPL17 RACGAP1 RHNO1 GNL2 GLDC MRPS24 VAMP4 UBE2O SHLD2 SETD2 TMEM209 NUS1 JUNB DOCK10 PARG NSUN5 PDE7A PAK1IP1
PRDM16 PCYT1A DARS1 REPS1 TEAD4 TNF UBL7 USP32 MAGEC1 CDCA5 SNAPC3 FBXW12 DNM1L STRAP PRRT1 HEATR3 NDUFB4 RBM17 HACD2 RARA IARS2 RRAGC EXOC4 GIT2 NAP1L1
NASP KRR1 ZC3H11A AURKC RBFA BIRC6 SLC25A23 GET4 SNRNP70 ESF1 MRPS14 CHD4 ETF1 IMPDH2 UBE2J2 JMJD1C MAD2L2 MAPK7 UBAP2L DENR HELB UBE2D2 ZNF728 ALG5 ANO2
MRPL16 SMPD4 KANSL2 NKTR ZMAT2 FBRS aavs1_gene118 PPP1CC MAPK14 PAK1 CDK5 FOXN2 PHF23 TIMM23 STK35 ACTR8 MED13L RASSF8 DUS4L FANCD2 POLA1 YLPM1 BRIX1 PPM1G TNFAIP8L2-SCNM1
TLR4 PEBP4 PELP1 HASPIN MYH2 TXNDC16 RBM48 LSG1 RTF2 CRBN STUB1 ALYREF TFAP4 NIPBL ERCC6L2 PTPMT1 MATR3 REST LRRC75B SBNO1 YJU2 RAB6A PRPF39 WDR83OS MICU3
VPS54 TRA2B LRRC52 USP5 TFAM VPS39 LIN7C SIN3B NPRL2 CSNK1D KAT6B CCNL1 FGFR1OP2 INTS7 CLCC1 DNTTIP1 FAF2 RANBP9 POLRMT SLC34A1 RAB3D SOX10 FBLN7 GHRL DVL2
XYLB SUMO4 AQP6 DENND1C KRT7 PLXNB2 AGO1 NKX2-8 TRAK1 C7 STK38 MARVELD1 SLC6A9 SGK1 ZNF436 GALNT2 BST1 MTUS1 TRIM66 CHST13 SEC24B ZIC3 ATP2B2 SFMBT2 PAX8
PPIB GNGT2 CNR2 DIP2B RING1 MST1R PDZD7 ICAM4 NFKB2 PCDHB5 PEX5L SPRY3 TMEM201 HNRNPA1 SUMO1 KRT74 PLEKHA1 SVIL PPRC1 SOHLH1 SAP130 RXYLT1 DPRX GPAT4 EHD3
C1GALT1C1 GPRIN2 SDCBP2 ZFPM1 SESN2 ADCY9 PIN1 HINT3 PMP22 CEBPB PAK6 ACBD6 THBS3 DIP2C SFT2D2 PAGE1 TRPT1 RNF146 MAP3K15 MPZL1 RSBN1 TAOK3 SLCO3A1 MID1IP1 CHST14
SOX17 KAT2B MIGA2 MAP4K3 GREM1 SLC16A14 COL3A1 RETSAT WFDC2 PDIA5 NEMP1 PALS1 AGPAT1 VN1R1 CHPT1 CS NFIX DUSP4 ZNF768 KRT3 PRKCA UBE2F TEX46 C1QL2 ANKRD16
GAL3ST4 FLG2 EBI3 PRKD1 ZNF696 ABCC3 GPHA2 SMCHD1 LIMD1 VAMP8 RNF135 ATOH1 RGS14 C2orf42 CSMD2 GCGR DPPA4 LTB4R2 DUSP5 DENND2B CCDC140 GPATCH8 ABHD11 RNF208 MAP4K5
SERTAD2 CNNM3 NLGN2 PIK3R1 CCDC179 IFFO1 SIPA1L3 RASA2 FURIN OR56A3 FOXK1 SYTL3 MN1 SEC31A FRYL CCDC17 PRKACA ABCB6 RBPJL RALGAPA1 HLA-DPB1 TNFAIP1 BLOC1S3 THAP4 DCUN1D3
SREK1IP1 ZNF367 AGAP3 ARID4A TNFRSF10B ARIH2 BCORL1 SLC33A2 EFNA1 FGF8 ITPRIP ZC3H7B IGLON5 SPRED2 EGR1 MAPKAPK2 ANKMY2 USP28 SPRY4 SYDE1 MOSPD2 RHOH CYP4F3 LRRC59 KRT15
ADCY6 STK26 SLFN14 HELZ ZSCAN16 CD72 AFAP1 CPZ ARMCX5-GPRASP2 FRMD1 PNPO STK25 BGN SLC66A3 ULK1 MACIR SLC1A5 CDK5RAP3 PRDX2 BOK DBNL ITFG2 KRTAP3-1 NFKBIB GRK5
GDE1 FBXO33 GSK3B DUSP6 PLCD1 ZNF302 CBL FGF6 FYRD1 SEC24A BRD9 ZNF672 GPR146 LUZP1 PHOSPHO2-KLHL23 C1QTNF5 SAMD1 FOXO3 HCRTR2 SOCS6 ZGPAT PDIA6 TMED10 EIF2AK4 ADCY1
EMP3 SPRY2 R3HDM4 ZNF548 RNF186 VGLL4 PURA ADCY3 COMT KLF2 MAPKAPK3 MAP1LC3B TROAP INPPL1 MAGI1 RP9 BRD1 TRIM35 MTMR10 UBE2E1 KIDINS220 SOX9 RNF115 MYBL1 PLXNA1
NFAM1 ARHGAP29 LIPT2 RIC8B TBC1D4 KDM6A RAB40C CDKN1C LHPP SH3GL1 LUC7L ADNP KRT40 CASC3 SPRED1 RPRD2 RNF31 TFPT ARHGAP21 SLC30A1 CAND2 CYRIB BIRC2 SAR1A WWC1
CUL5 FRMD6 CIC SEC23IP AHNAK AXIN1 CBFB MNT TSC1 SRGAP2 CDKN2C PDCD10 CERS5 PCGF1 AGAP1 INO80E RGS4 TAF11 SMARCD1 GRK6 NFIC DGKD PPP6R3 TAOK1 IFFO2
TRIM33 FLI1 PTEN VEZF1 NCOA6 SPAG7 KDM3B RB1CC1 NF1 ABL2 CYB5R4 PHLDA1 NRP1 ARID4B LARP1 RPRD1B EPHA2 CAB39 CPSF7 MOB2 XPO7 SCAF8 PTPN12 BICRA PPM1F
ADRB2 AHR MAP4K4 SAV1 CAND1 RBM5 CREBBP LATS2 KIRREL1 ARNT EP300 RUNX1 AMBRA1 GNAS KEAP1 RALGAPB PTPN14 ITGA3 TP53 KCTD5 CHD8 SETD1B NF2
